CPC011 A375 6H-BRD-K37798499-10.0
Homo sapiens, Enrichr library LINCS L1000 Chem Pert

Set type: genes differentially expressed after treatment with a drug or compound
Resource: https://clue.io/

Up-regulated or higher (167):
SYK, H2AC11, PRCP, HEMK1, ATXN10, ELAVL2, ZNF768, CCDC59, CCDC177, DNAAF2, ITGB3BP, ENC1, ARMC1, CDC45, PSMA2, ATP2B2, CCL25, UBE2C, CACNG4, CDC40, CNOT4, ALDOC, DERA, ARL6IP1, CENPF,
ARL8B, FAIM, DSG2, IFNA2, RASA1, CALU, HOMER2, RAC2, ART1, MPC2, CD3G, BRWD1, TCERG1, ABLIM1, PHKB, RNGTT, BCR, VWA7, LOXL3, CEP135, UBQLN2, CDC25C, CDC27, NR1H2, DGCR6L,
AZIN1, GGA2, PWP1, ARHGAP35, GAA, FMO2, POLE2, RAB11B, CLN8, CD28, CEBPD, RASGRF1, DDX28, GGCX, NOSIP, AP2S1, EDEM3, ARL4A, LAP3, CD244, ATXN2L, DNAJC24, COQ8B, ACKR4, GET1,
C3AR1, AKR1C3, HSF1, GPR107, CCDC40, CYP4A11, ARHGAP33, AGO2, BCLAF1, CHD8, XBP1, ATP2B1, ARG2, CD4, CHI3L1, KIF18B, CAMK1G, RAP1GAP, CDC20, CCDC106, SPEN, DLEC1, APOE, DGCR11, FAH,
DYRK1B, ARL6IP4, APOO, GNL3L, AQP1, ATP11A, BAP1, ARSD, REG1CP, EPB41L3, DDB2, HNF4G, NOX4, HNRNPAB, CDK18, KIF5C, STXBP1, ATP1A1, ATP2B3, UTP14A, ABCG4, EZH2, CARMIL1, CHMP4A, DHRS7,
DNAJC2, GTF2H2B, FZD3, CERS4, B4GALT4, UGCG, ATP2C1, ARID5B, ATF1, HNRNPH3, LSM14A, GUF1, FDX1, ELAC2, ADAM20, FOXC2, C11orf71, DCUN1D4, EIF4E, CD44, CEP83, APOOL, GDF10, MOCS2, EMC7,
COPZ2, CLDN7, CCR9, SMC1A, DDIT4, HYMAI, GLP1R, NR0B2, NR0B1, C6orf62, NFIB, AKR1B1, GZMA, P4HTM, ITM2B, KAT8, ASB1

Down-regulated or lower (100):
- CACNA2D1 (calcium voltage-gated channel auxiliary subunit alpha2delta 1)
- CENPC (centromere protein C)
- OXCT1 (3-oxoacid CoA-transferase 1)
- CAPNS1 (calpain small subunit 1)
- IDH3G (isocitrate dehydrogenase (NAD(+)) 3 non-catalytic subunit gamma)
- GPATCH3 (G-patch domain containing 3)
- ATP5MJ (ATP synthase membrane subunit j)
- ABCC8 (ATP binding cassette subfamily C member 8)
- GORASP2 (golgi reassembly stacking protein 2)
- BBS4 (Bardet-Biedl syndrome 4)
- ITGA2 (integrin subunit alpha 2)
- ZSCAN18 (zinc finger and SCAN domain containing 18)
- BRCA2 (BRCA2 DNA repair associated)
- NPRL2 (NPR2 like, GATOR1 complex subunit)
- PKLR (pyruvate kinase L/R)
- ARHGDIB (Rho GDP dissociation inhibitor beta)
- LINC01565 (long independently transcribed non-coding RNA 1565)
- COX7C (cytochrome c oxidase subunit 7C)
- GTF2A1 (general transcription factor IIA subunit 1)
- GOSR1 (golgi SNAP receptor complex member 1)
- AJAP1 (adherens junctions associated protein 1)
- ZNHIT3 (zinc finger HIT-type containing 3)
- CEND1 (cell cycle exit and neuronal differentiation 1)
- STAT5B (signal transducer and activator of transcription 5B)
- H2AZ2 (H2A.Z variant histone 2)
- APAF1 (apoptotic peptidase activating factor 1)
- OR2W1 (olfactory receptor family 2 subfamily W member 1)
- TDRD3 (tudor domain containing 3)
- ASCL1 (achaete-scute family bHLH transcription factor 1)
- ATP5MG (ATP synthase membrane subunit g)
- ENOPH1 (enolase-phosphatase 1)
- ZNF787 (zinc finger protein 787)
- ALDH6A1 (aldehyde dehydrogenase 6 family member A1)
- CPA2 (carboxypeptidase A2)
- CDH18 (cadherin 18)
- GPR25 (G protein-coupled receptor 25)
- JMJD6 (jumonji domain containing 6, arginine demethylase and lysine hydroxylase)
- ZNF783 (zinc finger protein 783)
- ACTR5 (actin related protein 5)
- CREB1 (cAMP responsive element binding protein 1)
- AP1S1 (adaptor related protein complex 1 subunit sigma 1)
- PTPRC (protein tyrosine phosphatase receptor type C)
- DTNB (dystrobrevin beta)
- GFI1B (growth factor independent 1B transcriptional repressor)
- ZNHIT6 (zinc finger HIT-type containing 6)
- HROB (homologous recombination factor with OB-fold)
- EML3 (EMAP like 3)
- DEGS1 (delta 4-desaturase, sphingolipid 1)
- BEX4 (brain expressed X-linked 4)
- GABRR2 (gamma-aminobutyric acid type A receptor subunit rho2)
- HUS1 (HUS1 checkpoint clamp component)
- ANKRD27 (ankyrin repeat domain 27)
- MAB21L1 (mab-21 like 1)
- H2AC8 (H2A clustered histone 8)
- CRYBB1 (crystallin beta B1)
- ABR (ABR activator of RhoGEF and GTPase)
- PTPN21 (protein tyrosine phosphatase non-receptor type 21)
- CD47 (CD47 molecule)
- LDLRAP1 (low density lipoprotein receptor adaptor protein 1)
- DPF2 (double PHD fingers 2)
- ACTB (actin beta)
- RPN1 (ribophorin I)
- ATG12 (autophagy related 12)
- NGRN (neugrin, neurite outgrowth associated)
- NR4A2 (nuclear receptor subfamily 4 group A member 2)
- BNC2 (basonuclin zinc finger protein 2)
- ZSCAN2 (zinc finger and SCAN domain containing 2)
- CAMK2B (calcium/calmodulin dependent protein kinase II beta)
- MELK (maternal embryonic leucine zipper kinase)
- CD6 (CD6 molecule)
- DDR2 (discoidin domain receptor tyrosine kinase 2)
- HBB (hemoglobin subunit beta)
- FGF18 (fibroblast growth factor 18)
- ZNF79 (zinc finger protein 79)
- DAXX (death domain associated protein)
- REEP4 (receptor accessory protein 4)
- CACNA1I (calcium voltage-gated channel subunit alpha1 I)
- DLX4 (distal-less homeobox 4)
- APEH (acylaminoacyl-peptide hydrolase)
- ZNHIT2 (zinc finger HIT-type containing 2)
- BHLHE40 (basic helix-loop-helix family member e40)
- EIF5A (eukaryotic translation initiation factor 5A)
- GPRASP3 (G protein-coupled receptor associated sorting protein family member 3)
- BAD (BCL2 associated agonist of cell death)
- KRAS (KRas proto-oncogene, GTPase)
- NPEPL1 (aminopeptidase like 1)
- ZNF862 (zinc finger protein 862)
- DIAPH1 (diaphanous related formin 1)
- CEBPB (CCAAT enhancer binding protein beta)
- LSR (lipolysis stimulated lipoprotein receptor)
- ATP6V0A1 (ATPase H+ transporting V0 subunit a1)
- ASB1 (ankyrin repeat and SOCS box containing 1)
- CASKIN2 (CASK interacting protein 2)
- ARHGAP22 (Rho GTPase activating protein 22)
- H2BC5 (H2B clustered histone 5)
- AKR1C1 (aldo-keto reductase family 1 member C1)
- MROH9 (maestro heat like repeat family member 9)
- BET1 (Bet1 golgi vesicular membrane trafficking protein)
- LLPH (LLP homolog, long-term synaptic facilitation factor)
- IPO7 (importin 7)
